CPC006 VCAP 24H-valdecoxib-177.6
Homo sapiens, Enrichr library LINCS L1000 Chem Pert

Set type: genes differentially expressed after treatment with a drug or compound
Resource: https://clue.io/

Up-regulated or higher (24):
- ADH5 (alcohol dehydrogenase 5 (class III), chi polypeptide)
- APOE (apolipoprotein E)
- AZU1 (azurocidin 1)
- CBLL1 (Cbl proto-oncogene like 1)
- CDC14B (cell division cycle 14B)
- COPZ2 (coat protein complex I subunit zeta 2)
- CRBN (cereblon)
- CREBBP (CREB binding lysine acetyltransferase)
- EPHA3 (EPH receptor A3)
- FBXL12 (F-box and leucine rich repeat protein 12)
- FOXG1 (forkhead box G1)
- GTF2E2 (general transcription factor IIE subunit 2)
- JUN (Jun proto-oncogene, AP-1 transcription factor subunit)
- MNAT1 (MNAT1 component of CDK activating kinase)
- NUS1P3 (NUS1 pseudogene 3)
- PPARG (peroxisome proliferator activated receptor gamma)
- RBM15B (RNA binding motif protein 15B)
- RECK (reversion inducing cysteine rich protein with kazal motifs)
- RRP8 (ribosomal RNA processing 8)
- SASH3 (SAM and SH3 domain containing 3)
- SKIC2 (SKI2 subunit of superkiller complex)
- STX1A (syntaxin 1A)
- SYNE2 (spectrin repeat containing nuclear envelope protein 2)
- TRIO (trio Rho guanine nucleotide exchange factor)

Down-regulated or lower (17):
BICD2, KLHL27, ZNF83, ELAVL2, ZNF862, ZMIZ1, ZNF821, CCND2, ARL4A, FAM13A, ANK2, ADAMTS7, LMX1B, CACYBP, STXBP1, MYO1F, NOTCH1
